Organism: Homo sapiens
Source: Harmonizome dataset LINCS L1000 CMAP Chemical Perturbation Consensus Signatures
Set type: small molecule perturbation
Association: gene-small molecule associations by differential expression of gene following small molecule perturbation
Measurement: gene expression by L1000 assay

Increased expression (1):
- LGALS2 (galectin 2)

Decreased expression (3):
IFNAR1, MNAT1, SYNGR3

Gene set: sulfamethoxypyridazine
